# BRD-K47441131

Organism: Homo sapiens
Source: Harmonizome dataset LINCS L1000 CMAP Chemical Perturbation Consensus Signatures
Set type: small molecule perturbation
Association: gene-small molecule associations by differential expression of gene following small molecule perturbation
Measurement: gene expression by L1000 assay

Increased expression (229):
MGST2, ZBTB24, KIF13A, HLA-DMA, FIG4, TYR, HLA-DRB6, HLA-DPA1, CD207, TYRP1, TSPYL1, LAMA1, ATM, EMP2, STX4, SFMBT1, CFAP44, CD86, RANBP17, DAB2, VDAC1, MUC1, RBM47, DCLK2, CD1A,
LRIG1, ALOX5, BIRC3, GALC, PCNX2, HLA-DMB, FCGBP, CD209, DCT, CCNO, ZSCAN18, KYNU, OCA2, HLA-DQB2, PMEL, KLRB1, FRMD4A, SLC45A2, CLEC4A, ARAP2, TRIO, NAAA, SCAF4, MCOLN3, MYOF,
MLANA, GPR143, ADAT1, CPLANE1, FCER1A, CTPS2, FAT1, PLP2, ALDH3B2, SCTR, EGLN3, CLEC7A, TTC21B, SOAT1, CSF2RB, CELSR1, PATJ, TPSAB1, POGLUT1, TMEM268, NETO2, OGFRL1, PDGFC, EPOR, PBX1,
LIMCH1, VAMP8, TPM1, CNDP2, GAGE1, SLC24A1, RPL23AP32, MCM9, HLA-DQA1, CDK2, UBR7, ALDH5A1, MRPL40, MKS1, TTC22, CD163, CENPU, HLA-DRA, LYZ, SLC68A1, CBFB, CD55, SLC16A6, BDNF, ZNF239,
APOD, NFKBIE, L3MBTL1, ACSF2, HGSNAT, SYNGR2, FOXF2, U2SURP, MOCOS, SLC5A7, SMS, UCP2, DYNC2H1, ANOS1, MRE11, TLR5, ACSM3, PAFAH2, FSTL1, CCT5, FRAS1, SLC35A2, MYOC, ALCAM, PLGRKT,
RAMP3, MLPH, TPK1, ABCC1, FJX1, SIPA1L1, SCUBE2, RASGRF1, PHF10, REPS1, AGMAT, DUOX1, CEMIP, UBQLN2, UST, F13A1, RAI14, SNX29, RNASET2, CD320, RAB11A, CASQ1, PPCS, NALF2, ORAI3,
FRK, RAB38, PIR, NPY6RP, KRT33B, RPL4, CD63, RPL22, TMLHE, SLC22A5, PPP1R9A, CLN3, SERPINB3, SLC30A9, DNAI7, DCLRE1C, SIDT1, CD1C, RNASE6, LINC01278, SPINK5, CCDC91, TLR2, FCGR2A, GRIA2,
MBD5, PEX11A, ERI2, IGFBP5, DIO2, ZFP2, GNAQ, SYK, CER1, FBXW10B, FBXW4P1, CD1E, FCGR2B, TMEM243, CTSC, ERAP2, MARCHF1, CCDC7, NR3C2, KCNMB3, CPVL, MMP27, SLC38A6, KRT8, ZNF750,
SCGB1A1, TLX1, RACK1, RIPK2, DNMT1, TRADD, CCL1, TRIM48, TGFA, NEDD4L, TLR3, APLP2, CCDC170, MEAF6, CD1B, SEMA5A, SETD4, DOCK1, SUOX, MUC5B, ACKR4, CTSH, PDCD6, ZNF83, ZIC4,
PPT2, IQCK, CDH1, ADCY7

Decreased expression (271):
GADD45A, CPN2, CDO1, DMRT1, SHISAL1, SREK1IP1, PAFAH1B1, CYP3A4, APCS, AGXT, NRG1, GCGR, TTR, SULT2A1, SLC27A5, MTTP, FKBP14, FABP1, LRPAP1, UGT2B4, C8B, RPS15, AFM, TXNL4B, F9,
CFHR5, SERPINC1, SLC10A1, NR1I3, SLC2A2, EMILIN1, HAO1, KNG1, CYP4F2, SERPINA4, ATP5F1D, PIPOX, CELP, F11, APOC3, C6, HOXA1, PROC, SLC22A1, F12, ORM1, ABCG5, NR0B2, OGDHL, SLC22A7,
MAT1A, AOC3, BHMT2, TAC3, RFXAP, HPR, GCKR, ALDOB, PLG, ASGR1, G6PC1, C9, SERPING1, CYP2D7, HSD11B1, F2, PPARA, AGT, MASP2, PREB, SLC38A4, GRK6, TMPRSS6, MLXIPL, A1CF,
SMTN, WASL, CYP2C9, F13B, PRMT2IP, HPD, SLC17A9, TNFAIP1, ADAMTS2, RGS3, FGL1, ARHGAP35, SOX15, HSD17B6, PRL, CETN3, ADA, ACSM5, ABCA6, C8A, CRP, CHIT1, BAAT, TSPAN2, NR1I2,
ANGPTL3, RGN, FGB, TUBA1C, SPP2, ELAVL2, AKR1C4, NAALAD2, U2AF1, CRHBP, AMBP, AKR1D1, MBL2, VTN, TEX14, HTR2A, IDH3B, CYP2C8, HPX, TUBA4A, MAN1A1, DNAJB5, FNDC4, NID1, RPRM,
APOA1, HAMP, CRYAA, MUC13, CFHR4, CPB2, ELOVL6, IRF9, ARID3A, CYP7A1, NTSR1, SARDH, TINAGL1, LMTK1, TDO2, ALAS1, MUC6, SERPINA10, PAH, RBM42, HP1BP3, HYAL1, CES1, PRRC1, AGGF1,
OTC, KHK, SLC34A1, CFHR2, KIF21B, ACACB, ALB, NCOA3, HNF4A, NHLH2, AOPEP, CYP1A2, CBARP, GNAO1, SUCLG1, GLYAT, PTH1R, HTATSF1, GRK2, CEACAM21, SLC3A1, CCL16, PON1, BSG, VPS51,
ITIH1, GRK5, FTCD, SERPIND1, VPS72, AOX1, GRB2, GYS2, CNN1, LECT2, PURG, SCRG1, MCC, CLPB, PCYT1A, BEND5, TONSL, SPINK2, TAT, LGALS4, SLC43A1, ITGA1, APOF, GCK, CUX2,
GPX7, ESF1, TLX2, PSKH1, PTPN11, MMP9, UPB1, FGF7, RPSA, PCGF3, NAT2, CCDC85B, MYBPC3, TRIM25, STMN2, NENF, ADH1B, ART4, EDIL3, RORB, ARID3B, PTK2B, EEIG1, ANGPT1, ST18,
CSNK1G1, DES, APOC2, SLC35C1, C8G, LIPG, NAP1L3, GID4, NR1D2, CDK9, ADH1A, OASL, CYP3A43, H2BC5, LTA, SOCS7, GREM2, SEPTIN6, H2AZ2, KCNJ8, ZBTB7C, LPA, TAF1, SMG1, PRM2,
CRHR1, MYH11, PAGE4, HGF, LPAR2, SAA4, AKIRIN1, IGFBP2, LGR4, AHSG, ARID5A, BRSK2, SLC30A10, SERPINA7, NOS3, SNX7, TCEAL2, ARG1, ADRA1D, GPSM2, CHAT
